Organism: Homo sapiens
Source: Enrichr library LINCS L1000 Chem Pert
Set type: genes differentially expressed after treatment with a drug or compound
Resource: https://clue.io/

Up-regulated or higher (183):
BORCS6, EPS8L1, FZD1, SH3BP5, CACNG4, ADRB3, ENDOU, ATP6V0A1, EIF1B, LAMB4, AKR1B1, SMC1A, ERLIN1, JPT2, KDM4B, EZH2, CCHCR1, IL17RC, ANKRD12, INTS3, FDFT1, C1QB, ZNF329, ATXN3, RAC2,
CEP72, DCLK1, CDH10, CCL18, ASCL3, CCR9, TP53, AOX1, COL1A1, IL21R, DDIT4, BUB1, PTK2B, RNMT, EHMT1, GMCL1, LAP3, C1QA, CD81, EIF2B3, DPP3, ACTG1, ZNF768, ATP6V1C1, ZNF451,
ABCA5, HTR5A, DPM2, CACNG5, ABI2, BNC2, ASIC2, AP1M2, SNRPD3, FZD3, GLP2R, HNRNPH2, APEH, GCAT, DDX28, PCLAF, ATRAID, ATG9A, C1orf159, CARMIL1, ABHD2, CEP83, ATP11A, CDC14B, CTBP1,
CCL5, TLE6, CCDC106, CDC40, ATP5F1D, ASPN, CAPG, CLN8, GATA1, STIMATE, ALDH18A1, ARID5B, AQP1, ADAM28, PSMD9, EZH1, ADCYAP1, BICD2, AZIN1, ADAR, ERAP1, CHRNA3, IL4R, SYK, COL19A1,
CAMK1D, ACSBG1, PCCB, EMSY, ATXN10, ENPP1, CD44, BEGAIN, MLN, IL15, TFDP1, CEP97, ALOX5AP, DHRS7, APOE, RAP1GAP, DNASE1L3, ATP2B3, CLN5, ARHGEF3, HKDC1, BCKDK, CALM1, FAM50A, MVB12B,
CEP76, AK2, HIRA, ACKR4, HLTF, HSD17B11, ATXN2L, AHNAK, ARPC2, PPIL2, ASAP2, FBXO9, CDHR1, EPB41L2, IQGAP1, CELF2, CNPY2, CENPS, IGFBP1, RADX, CTBP2, WSB1, ATP2B1, CEBPD, CFH,
CAMK1G, CREB3L1, FBLN1, KCNMA1, ZNF83, FMO2, NFKBIA, HEBP1, BAIAP2, EDEM3, CLDN7, EIF4E, ATP2C1, EMC7, CLOCK, ILK, DNAI2, CHMP1B, ABCA6, TMEM230, CTRB2, AKR1C3, F11R, HNRNPAB, HLF,
PHKB, CBX3, CAPZA2, ADH5, STUM, CGGBP1, CERS4, ATF4

Down-regulated or lower (50):
- CRK (CRK proto-oncogene, adaptor protein)
- NR4A3 (nuclear receptor subfamily 4 group A member 3)
- CYP1A1 (cytochrome P450 family 1 subfamily A member 1)
- B4GALT7 (beta-1,4-galactosyltransferase 7)
- FKBP4 (FKBP prolyl isomerase 4)
- ZNHIT2 (zinc finger HIT-type containing 2)
- PSMG1 (proteasome assembly chaperone 1)
- F2R (coagulation factor II thrombin receptor)
- COBLL1 (cordon-bleu WH2 repeat protein like 1)
- SRC (SRC proto-oncogene, non-receptor tyrosine kinase)
- RNASEH2A (ribonuclease H2 subunit A)
- FRZB (frizzled related protein)
- ITCH (itchy E3 ubiquitin protein ligase)
- ECEL1 (endothelin converting enzyme like 1)
- CDK10 (cyclin dependent kinase 10)
- SPINK2 (serine peptidase inhibitor Kazal type 2)
- PFKL (phosphofructokinase, liver type)
- AOAH (acyloxyacyl hydrolase)
- RXYLT1 (ribitol xylosyltransferase 1)
- TEAD3 (TEA domain transcription factor 3)
- EIF1 (eukaryotic translation initiation factor 1)
- HADHA (hydroxyacyl-CoA dehydrogenase trifunctional multienzyme complex subunit alpha)
- BCAT2 (branched chain amino acid transaminase 2)
- COPB2 (coat protein complex I subunit beta 2)
- COA3 (cytochrome c oxidase assembly factor 3)
- JMJD7 (jumonji domain containing 7)
- ZNF79 (zinc finger protein 79)
- ZNF787 (zinc finger protein 787)
- FOXG1 (forkhead box G1)
- YWHAH-AS1 (YWHAH antisense RNA 1)
- NFIB (nuclear factor I B)
- BAMBI (BMP and activin membrane bound inhibitor)
- ZNHIT6 (zinc finger HIT-type containing 6)
- CSGALNACT2 (chondroitin sulfate N-acetylgalactosaminyltransferase 2)
- CRB1 (crumbs cell polarity complex component 1)
- CDC5L (cell division cycle 5 like)
- CAPRIN2 (caprin family member 2)
- SMNDC1 (survival motor neuron domain containing 1)
- CDH1 (cadherin 1)
- ZYX (zyxin)
- ZSCAN12 (zinc finger and SCAN domain containing 12)
- IGHM (immunoglobulin heavy constant mu)
- ZNHIT3 (zinc finger HIT-type containing 3)
- API5 (apoptosis inhibitor 5)
- RACK1 (receptor for activated C kinase 1)
- RPL39L (ribosomal protein L39 like)
- CAPNS1 (calpain small subunit 1)
- CYP2E1 (cytochrome P450 family 2 subfamily E member 1)
- AP1S2 (adaptor related protein complex 1 subunit sigma 2)
- ZNF783 (zinc finger protein 783)

Gene list: CPC006 SW620 6H-ingenol 3, 20-dibenzoate-10.0
